Set: REST
Species: Homo sapiens
Database: Harmonizome dataset LINCS L1000 CMAP CRISPR Knockout Consensus Signatures
Description: RE1-silencing transcription factor. This gene encodes a transcriptional repressor that represses neuronal genes in non-neuronal tissues. It is a member of the Kruppel-type zinc finger transcription factor family. It represses transcription by binding a DNA sequence element called the neuron-restrictive silencer element. The protein is also found in undifferentiated neuronal progenitor cells and it is thought that this repressor may act as a master negative regular of neurogenesis. Alternatively spliced transcript variants have been described [provided by RefSeq, Jul 2010] (NCBI Entrez Gene Database, 5978)
Link: https://ncbi.nlm.nih.gov/gene/5978
Set type: gene perturbation
Association: gene-gene associations by differential expression of gene A following perturbation of gene B
Measurement: gene expression by L1000 assay

Increased expression (250):
GNAS, L1CAM, PTK2, CPE, NPY1R, TFF1, BEX1, RGS5, CHGB, SELENOP, ACKR3, RPS4Y1, FIS1, SPARC, EEF1A2, OXA1L, AQP1, PEG3, NPIPB3, FGF13, HHEX, GPX1, CADM1, CPVL, NR2F2,
PAN2, GOLGA8A, HBB, GREM1, MAL, FCGBP, RNASET2, LMO2, ANOS1, KYNU, ITM2C, CLU, ANXA3, ITIH5, VCL, IMPDH2, OLFM1, CPS1, PSCA, SAMD4A, AKR1B10, CXCL12, FXYD6, DLK1, FN1,
IFRD2, GPX3, ASS1, FABP4, IGFBP5, SOX11, CTSC, SEMA6A, TFPI, EIF1AY, COL9A3, MUC5AC, HEY1, PPIF, BANK1, EPB41L3, S100P, PIGP, APOLD1, CYTH1, ZNF721, SHTN1, MT1F, IFI27, STMN2,
TCN1, SEMA3B, CA2, PDK4, ALDH1A1, DHRS2, ID1, JAM2, KDM5D, GNAI1, SNCA, NPTX2, RET, KRT8, MAB21L2, ADIRF, NEBL, TMT1A, AKR7A2, SERPINB6, CAMK2N1, EPRS1, GREB1, MSLN, PRDX2,
HSPA1A, MARCKS, SLC25A6, SYNGR3, NEFH, GOLGA8H, PLVAP, PTPRN2, PRNP, CCNG1, COG7, ARHGEF40, TXNL4A, SFRP1, DUOX2, ZNF160, RASSF2, F3, PPARG, LITAF, LXN, SH3BP4, CSRP2, OPHN1, ERGIC3,
DMAC2L, MAF, EIF3G, TSPAN8, TM9SF3, PCSK1, FHL1, IGF1, PEBP1, PBX1, MEIS1, DAXX, DNAJA3, EGR2, TMEM176B, NR4A1, PUF60, TJP2, PSMA7, SNHG32, PROM1, OLFML2A, SLC35G2, NID1, ADGRG6,
MECOM, AOX1, RAMP3, CSE1L, HSPB8, SEZ6L2, GRHPR, SOWAHC, SNAP25, BHLHE41, SLC6A14, MS4A6A, A2M, GMDS, PLLP, PCK1, GTF2H3, TIMP3, MEN1, PDE1A, ADCY1, RTN1, DENND3, KARS1, ATP8B1,
SERPINA1, MATN2, MUC2, PLP1, SASH1, LAMB1, CYBA, VWF, AHCY, FABP5, CLEC3B, EEF1D, HSPA6, MRPL19, NKX2-2, APEX1, COX5A, TAC1, TRIM8, ELL2, DNASE1L3, PRR11, INSR, HSP90AB1, MAGI2,
CDH5, NDN, AMZ2, DST, CAVIN2, ACAT1, ST6GAL1, KIF2C, MCF2L, SEPTIN4, MEG3, TMEM243, ANXA10, MTUS1, SPARCL1, TSPAN1, XPO7, UQCRB, FGFR1, PABPC4, STON1, GPC3, RBM34, ABCB1, ACACB,
LGALS4, DDR2, TUBB2B, INA, SERPINA3, CYC1, HYAL1, LGALS3BP, SMPDL3A, ATP5MC2, DNAJC12, COX4I1, ACD, HSP90AA1, TSC22D2, SST, DAAM2, COBLL1, ADRA2A, SELE, KLF6, LDB2, WFDC1, DNAJC6, CDH1

Decreased expression (248):
LTF, SSBP2, HS2ST1, CHI3L1, ALOX5AP, MYB, SCGB1D2, PAK1, CHST2, MMP7, ENC1, STK26, PDHX, CA12, S100A9, CTSZ, DPYD, KRT15, TPSAB1, TMC5, VTCN1, EFEMP1, SPRED2, PDP1, ELANE,
LTBP1, XIC, WIF1, POSTN, NFATC3, CSRP3, SCGB2A2, AZGP1, NIBAN1, CCL5, TARP, DSP, PRG2, LMNB1, EREG, ACSL5, RASGRP1, RCAN1, AZU1, NOTCH2, ITGBL1, LEF1, GALNT10, MZB1, SRD5A1,
BIK, GLOD4, SMYD3, JCHAIN, PLAAT4, STK38L, SULF1, PIK3R1, HPGD, EYA2, CD9, S100A8, IGLL1, PTGES, SFN, HMGN4, KRT14, RAG1, ALDH1A3, SPRY2, CIAO3, DEPTOR, PTPN7, IFI30, SNX7,
IGFBP2, NAT1, PRAME, NREP, PMM1, ARHGAP26, NUSAP1, TPD52L1, AAMDC, PRTN3, SERPINE2, ELOVL5, IL7R, CEACAM6, CST7, ANO3, PSPH, DDAH1, HDAC9, STAT3, PLBD1, RAD23B, CYP1B1, PRPF4, GLS,
DLX5, HNRNPA0, CNN3, CLEC5A, PLCB1, SCGB2A1, APOBEC3G, ENAH, HAL, APOD, ADAM9, MSL2, KRT16, GATAD2A, GPNMB, GADD45A, THAP12, CD38, IKBKE, IL7, CRYM, SSBP3, FLOT1, TMEM158, ABCC4,
DLGAP4, SERPINB2, S100A12, ZDHHC6, AEBP1, IL2RG, MMP9, OVGP1, TCL1B, LHFPL2, NT5E, TSPOAP1, ITGA4, MTCL1, MFHAS1, RSF1, ZBTB18, PITX3, SLC25A14, BCAT1, H1-0, CTSG, HTRA1, SRC, HOXC10,
EPHB6, NKX3-1, FAM3C, KLK11, DPEP1, SKI, APOBEC3B, ALOX5, MLPH, ITGAM, ARL4A, ABCF1, JMJD6, YBX3, HAS2, ITGA5, MPO, ANKRD27, PTK7, CYBB, F12, CD84, SRGN, PGGHG, TXNIP,
APMAP, CCL20, NAV3, MAOA, RAB8A, NDP, CD1E, MYO6, DEFA4, ALG6, RAB25, DUSP2, FBXO3, SIX2, RESF1, PRR16, PTK2B, CDK14, DGS2, DGKZ, UBE2L6, TMEM45A, XCL1, ACSL3, VEGFA,
NUP160, P4HA1, MGAM, FABP6, MTRR, KRT23, PKP1, SLC3A1, LCN2, LRRC8B, IRX5, GJA1, COMP, NOTCH3, SMG7, VAMP2, TES, PHACTR1, KCTD12, PTPN4, MEIS2, PPM1B, PCTP, CLNS1A, CEBPG,
KIF20A, SLC25A36, VPREB3, TIPRL, CDK8, ACTL6A, GABRP, CD2, VASP, PNKP, SFTPB, DNMT3A, IKZF1, MPC2, MCTP1, MALL, CAMP, GALNT7, WDR41, LRRC59, TPST2, KDM3B, KCNS3
